# Retinoic Acid Neuromesodermal Progenitors GSE83251 2

Organism: Mus musculus
Source: Enrichr library RNAseq Automatic GEO Signatures Mouse
Set type: genes differentially expressed between conditions of a GEO RNA-seq study

Up-regulated or higher (250):
2510009E07Rik, 2810459M11Rik, Abl1, Ackr3, Acp5, Adgra2, Adm, Agfg1, AI661453, Alpl, Ap3b2, Arg1, Arl4d, Asap3, Atf3, B3gnt7, Baiap2l1, Bhlhe40, Bnip3, Boc, Ca2, Calm1, Camk2n1, Ccdc88b, Ccdc88c,
Cdx1, Cep55, Cfl2, Cgnl1, Chst15, Chsy1, Cog6, Csn3, Csrp1, Cyp26a1, Cyp26c1, Dact1, Dact2, Dhrs3, Dhx32, Dixdc1, Dleu7, Dlx3, Dmtn, Dok4, Dusp14, Dusp5, Dusp9, Enpp4, Nbl1, Epb41l1,
Epha2, Eras, Erf, Etnk2, Fam89a, Fgf15, Fgf3, Fgf4, Fgfr2, Fignl1, Fjx1, Flrt3, Fndc5, Foxc1, Foxc2, Foxp1, Gadd45a, Gbx2, Glis2, Gm10036, GM10715, GM10717, GM10718, GM10719, GM10722,
GM10800, GM10801, GM11168, Gm14165, Gm14633, Gm2897, Gm3558, Gm37988, Gm7335, Gm9385, Gpatch2, Gprc5c, Gpx4, Gse1, H2-T13, H2bc9, Hadhb, Hhip, Hip1r, Hivep2, Hoxa1, Hoxa2, Hoxb1, Hoxb2, Ier5l,
Igfbp2, Il10rb, Irak2, Irf1, Itga3, Itga8, Jmjd1c, Jund, Kcna2, Kcna5, Kcns3, Kif26a, Kit, Klf10, Krt8, Lefty1, Lefty2, Letmd1, Lgi2, Lipe, Llgl2, Lrrn4, Lrig1, Lrrc10b, Lrrk1,
Ltbp3, Lypd6, Mcl1, Mdk, Mecom, Meis2, Metrn, Mkrn1, Mllt6, Mmd, Mmp9, Mnx1, Mx2, Mybl1, Mycn, Myo10, Myrf, Ndst1, Nectin2, Ngfr, Nkx1-2, Nodal, Nr6a1, Nrip1, Nt5e,
Nudt4, Oaf, Oprd1, Oxnad1, Pbx2, Pced1b, Pdcl3, Pdgfra, Pdgfrb, Pdpn, Pfkfb3, Ggt1, Pgpep1, Pim1, Pimreg, Pitx2, Plekha6, Plekhg6, Plin2, Plk3, Plpbp, Plpp3, Porcn, Ppl, Prdm1,
Mbp, Prmt2ip, Psd2, Ptgr3, Ptpru, Rab20, Rap1gap2, Rara, Rarb, Rasl10b, Rbp1, Rflnb, Rgma, Rin2, Rnaset2b, Rock2, RP23-220F20.2, RP23-62O7.9, RP24-370L8.11, Rplp1rt, Rufy2, Cabp1, Samtor, Scn2b, Scn4b,
Sema7a, Sertad4, Sh2d5, Sipa1, Skap2, Ski, Skil, Slc2a1, Slc2a3, Slc35g1, Slc4a7, Slc6a1, Sox13, Sox2, Spsb1, Srcin1, St6galnac4, Stard13, Stra6, Stra8, Sytl4, Taf4, Taf9, Tal2, Tamalin,
Tbx3, Tcf15, Tet2, Tfap2c, Tgm2, Tiparp, Tle2, Tle6, Tmem200b, Tmtc1, Trh, Tshz1, Txnip, Uck1, Unc119b, Upp1, Wdr91, Wnt8a, Zcchc24, Zfp503, Zfp703, Zfp827, Zmym3, Zswim6

Down-regulated or lower (250):
Ptch1 Notch2 Hipk2 Gm6457 Zmat3 Tgif1 Nup214 Bcl11a Hcfc1 Raver1 Smtn Itgb8 Igfbp3 Wiz Enc1 Mtss2 Sgk1 Ubqln2 Hectd4 Cpeb2 Zfp871 Foxj1 Tle4 Pabpc1 Slit3
Jag1 Notch3 Cep170b Map1s Cbl Baz2a Dgkk Erdr1x Gm4724 Kmt2b Cnot3 Cntn2 Sp5 Prrc2b Pogz Epha7 Fzd10 Mtcl3 Dlc1 Shank3 Igsf9b Mast2 Thbs1 Otx2 Plekhf2
Wnt3 Rnf44 Lef1 Vangl2 Lamb1 Trim67 Hif3a Pom121 Atxn2l Nlrp12 Nav2 Lbh Gm26965 St8sia4 Foxb1 Jup Map1b Fgf5 Fat1 Trp53 Eif4ebp2 Bag6 Ier5 Trrap Antxr1
Cherp Adgrl1 Pprc1 Prob1 Hs3st3b1 Pelp1 Rdh10 Zfp462 Tbx6 Plekhg2 Brd4 Foxj2 Ptger4 Fst Ubap2 Gsk3b Huwe1 Klf6 Nhsl3 Setd1a Srrm2 Lfng Evx1 Cbx6 Sh3bp4
Atf7ip Cit Srcap Rgs17 Plec Foxk1 Foxa2 Cdan1 Nfatc4 Tnks Gm1972 Rfx3 Ddr1 Cmip Sec24b Clca4a Msgn1 Tmem131 Ptprf Zfp36l2 Cblb Ep300 Shroom2 Mycl Zmiz2
Nrarp Dlg5 Vcan Fbrsl1 Peg10 Nr4a1 Id1 Rab8b Ago2 Nynrin Rhbdf1 Shc4 Flnc Inava Sall1 Wnk1 Dll3 Prrc2c Vim Crebbp Chmp4c Samd4b Helz Gm6063 Mfap3l
Prrc2a Adamts15 Zfp488 Mest Nfat5 Mesp1 Hip1 Sema6d Tcof1 Zyx Lhx1 Zcchc14 Bicral Sp8 Igdcc3 Sf3b4 Rspo3 Ttyh3 Map1a Klf5 Kcnj3 Foxd3 Arid3b Ptpn23 Sox12
Rgmb Adgrl2 Tnrc18 Zic2 Bahcc1 Arhgap32 Tmem200a Lratd2 Zic5 Fasn Ep400 Ubap2l Kmt2a Lrig3 mt-Nd4 Kitl Proser1 Chst1 Eomes Gm6829 B3gnt2 Ube4b Irs1 Jph4 Notch1
Arid1a Gcnt2 Foxm1 E2f7 Prr12 Pcdh7 Pcdh18 Ubr4 Sipa1l3 Sall3 Timp3 Kcna1 Amot Leng8 Pxdc1 Dusp4 Has3 Klf13 Ddit4 Magel2 Pik3c2b Lrrc4 Fn1 Amotl2 Dpysl5
Zfp516 Tdrd5 Fign Bcor Zic3 Cited2 Bahd1 Lzts1 Srebf2 Zfp608 Flnb Enpp2 Mark2 Arhgef17 Arid1b Gatad2b Sox17 Rreb1 Rnpepl1 Mideas Mef2d Myc Arc Dot1l H2ax

Study: GSE83251
